PGLYRP1
Homo sapiens, CM4AI KOLF21J CRISPRi Gene Perturbation Atlas, Harmonizome

Up-regulated genes (228):
AANAT, ABCA6, ABHD1, ACY3, ADGRA1, AGAP2, AHSG, AKAP14, AMBP, ANKRD62, ANO3, APLN, ARFIP2, ARL14EPL, ASAP2, ASB12, ASGR2, ATOH8, B3GALT2, B3GNT6, BEST2, BLNK, BRINP2, BTNL2, BTNL8,
C10orf90, C20orf144, C7orf33, CABP5, CACNG3, CASQ1, CATSPER3, CCL25, CD27, CD69, CD86, CDC42SE1, CDH20, CELF6, CFAP206, CFL2, CHRD, CHRNA10, CHRNA6, CHRNB2, CIMIP4, CLDN34, CLEC4A, CLEC4G, CNTNAP3,
COL19A1, COLEC11, COX8C, CREM, CRIP1, CXorf38, DAW1, DCAF4L1, DENND2C, DHRS2, DHRS7B, DNAAF8, DNAI7, DRC1, DYNLL1, EFCAB10, EIF3M, EIF4E1B, ENHO, ERFE, ERG28, EVPLL, EZHIP, F7, FAM151A,
FAM181B, FAM209B, FAM237B, FAM9C, FANCF, FBXO17, FGFBP3, FMR1, GALNT11, GBX1, GDF9, GDPD3, GJB1, GK3, GNRHR, GOLGA6B, GP1BB, GPR68, H2BC1, H2BW1, H3-7, H4C11, HHEX, HIVEP2, HMGB4,
HPCA, HSD17B8, HTR3E, IDH3G, IL12A, IL36R, ILK, INTS1, IRF8, ITPKA, JSRP1, KCNH3, KCNT1, KLK11, KYNU, LAMC1, LCAT, LGALS14, LGALS7B, LILRA6, LRRN4CL, LSG1, LTBP2, LYPD5, MAB21L2,
MAP1LC3B, MAPRE1, MELTF, MFAP4, MMD2, MOS, MPPED1, MPZL2, MROH6, MS4A7, MUCL3, MUSTN1, MYBPC1, MYH8, MYOM2, NACA2, NDUFA10, NDUFAF4, NDUFC2, NFE2, NHSL3, NME3, NOP14, NOTUM, NPIPA7,
NPPB, NUAK2, NXPE1, OR1B1, OR2AG2, OR51M1, OR56B1, OSGIN1, P2RX2, PAPOLB, PCDH17, PCDHAC2, PCDHB6, PCDHGA4, PDE4B, PDZD11, PGA5, PHKG2, PITX3, PKHD1L1, PLA2G4D, PLA2G4E, PLEKHA7, PLEKHG7, PNMA6F,
PNMA8B, PPP1R3G, PPP2R2B, PRG4, PRMT6, PRR35, PTPN22, RAD21L1, RCOR1, RNASE2, S100G, SBSN, SERPINA5, SETD1B, SFTPD, SH2D3C, SH2D4B, SHOX, SIAH3, SLC12A3, SLC16A4, SLC25A31, SLC25A45, SLC46A2, SLCO1C1,
SMIM41, SOFU1, SPATA6, SPINK14, SPX, STRIT1, SYF2, TAL2, TARS3, TAS2R19, TBC1D22A, TDO2, TGM3, TMEM151A, TMEM217, TMEM233, TMEM88, TPBG, TSHR, TUBB8, UCP3, USP49, UTS2B, VCX3A, VMO1,
VSIG8, WASHC5, ZNF770
